Gene list: Genes Up-Regulated In Cortex Of HdhQ175 Mice GSE89505
Species: Mus musculus
Database: Enrichr library HDSigDB Mouse 2021
Study: GSE89505
Set type: gene signatures collected for Huntington's disease research
Resource: https://www.hdinhd.org/

Genes (413):
Slc39a4, Hcar2, Mastl, Slc45a3, Lgals3bp, Kbtbd13, Cldn8, Sstr1, Ms4a1, Col9a3, Cdhr3, Prrg1, Ifit1bl1, Fibin, Sox3, Brca1, Mx2, Irx2, Pitx2, Hoxb9, Skap2, Dleu7, Piezo2, Zcwpw2, Nkapl,
Foxa1, Cst7, Ildr1, Rfx6, En1, Hoxc10, Rnf43, Cxcl11, Klhl14, Dnah8, Flnc, Hoxc8, Pkd1l3, Pcdh11x, Rsad2, Lhx5, Dach2, Acot1, Hoxa5, Slitrk6, Birc5, Cdh15, Cdca2, Hoxd1, Hoxc4,
Irx3, Hoxa7, Ulbp1, Hoxa2, Asap3, Smtnl2, Igsf10, Slamf9, Il12rb1, Dct, Eif2ak2, Gsx2, Rtp4, Nckap5, Kif11, Rgs9bp, Cdh18, Fgfr4, Hlx, Lrmda, Ly9, E2f2, Dmrta1, Pou4f2, Chtf18,
Aldh1b1, Slc34a3, Capn12, Pabpc4l, Hoxc5, Ap5b1, Nfya, Cimip2b, Gsx1, Parpbp, Lgals3, H2bc6, Nkx2-2, Tnfsf8, Isl2, Ifi44, Taf7l2, Dpyd, Rassf6, Gbp2b, Cidea, Dsc2, H2ac19, Ggt6, Shox2,
Zbbx, Nnmt, Vwde, Cfap184, Anln, Chrnb4, Twist1, Ctxn2, Tespa1, Sp5, Sycp2l, Tmprss5, Slc13a1, Ggn, Styk1, Spag6l, Met, Tlx2, Dsp, Jhy, Barx1, Il7r, Hoxc9, Hotairm1, Hoxd9,
Otogl, Rs1, Ptgr1, Rprm, Atad2b, Gprin2, Gpr84, Gucy2f, Mdfi, Acp7, Tmc3, Col5a2, Mab21l2, Pax1, Esr2, Emid1, Draxin, Tnfrsf13c, Pdcd1, Marcks, Agpat2, Abca7, Hpgd, Pax2, Magel2,
Tjp3, Irx5, Plcz1, Itgax, Plscr5, Slc1a7, Stil, Hoxb8, Olr1, Cd19, Baiap3, Tdrd5, St14, Dcaf12l2, Gng4, Cdkn2a, Ifnlr1, Pcdhb2, Pinlyp, Ugt2a1, Ccl3, Plpp2, Cnpy1, Gpr15, Smim24,
Fcrl6, Chst3, Best3, Adamts7, Rag1, Onecut2, Cbx8, Ptpn20, Six6, Glra3, Col9a1, Slc68a2, Nup93, Hoxb2, Hnf1b, Bhlhe23, Trpm8, Prdm12, Vim, Asl, Smoc1, Rasal3, Bfsp2, Dynlt5, Spata1,
Angpt1, Rbm11, Cpxm2, Icam4, Btc, Prr11, Il27ra, Cdc45, Cd8a, Mc2r, Lhx4, Casr, Lhx1, Sync, Kifc5b, Ercc6l, Irf7, Cbx4, Slc27a6, Glipr1, Foxm1, Enpp3, Chit1, Ppl, Hoxa3,
Nfe2l3, Hoxb3, Rgs13, Rab44, Bmp4, Shbg, Hoxc6, Sack1h, Avpr1a, Mmp2, Brs3, Creb3l3, Cd82, Ddx60, Eda2r, Col2a1, Mlkl, Usp18, Syt15, Pgc, Ern2, Cd22, Ccr1, Cd180, Kbtbd6,
Cldn14, Esrp1, Nkpd1, Brip1, Cd2, Fahd2a, Ccdc102a, Lin28b, Rasef, Cyb5r2, Ccdc87, Cox6b2, Polr2a, Igf2bp3, Pafah1b3, Serpinc1, Ect2, Plin5, Lbx1, Hoxb6, S100a9, Slc6a5, Exoc3l2, Pld6, Col5a3,
Insyn2b, Sctr, Abhd1, Spn, Vax2, Gng11, Prdm8, Fkbp14, Cgref1, Scml4, Fbl, Ncapg, Drc1, Ccdc158, Pkd1l1, Hoxd8, Enpp6, Zfp92, Fabp7, Hoxa4, Nkx6-1, Map7d3, Pla2g4a, Dmrt2, Ptx3,
Rad51ap1, Cdca3, Cand2, Apbb1ip, Cks1b, Aurkc, Tnc, Cimap1d, Dpysl3, Hoxd3, Aspdh, Slc6a15, Col9a2, Tal1, Erich2, Esco2, En2, Il17b, Adgrg2, Tnip3, Ttf2, Klhl1, Afmid, Clec7a, Samd9l,
Itk, Xpnpep2, Fkbp11, Lgals2, Scn7a, A2m, Myl6b, Sack1b, Gtse1, Plxnb3, Skor1, Hoxb5, Tigd4, Cks2, Oas2, Onecut1, Stk33, Prss16, Tmem171, Mymk, Ctf1, Mybl1, Sema3d, Slc2a9, Bfsp1,
Matn1, Slc26a9, Cntn6, Tbx5, Mmp12, P4ha3, Gpr65, L3mbtl4, Wt1, Arl10, Prr22, Serpinb10, Cxcl5, Mgarp, Atp4a, Tmem26, Cdc50b, Il17rb, Atp10b, Vgll2, Slc5a11, Spata17, Cnmd, Lad1, Gjc2,
Nkx2-3, Acy3, Dpysl5, Sostdc1, Slamf8, Lmx1b, Hoxc13, Col3a1, Chdh, Mstn, Tdrd6, Hebp2, Dkk1, Enkur, Dmrt3, Sncaip, Pou4f3, Scn9a, Rln1, Dnmt3l, Sfmbt2, Crybb3, Hoxa1, Slc12a1, Tpx2,
Dppa2, Dsc1, Wnt3, Duoxa1, Gjb4, Fgf10, Il25, Cfap299, Tnfsf13b, Dlx4, Sfrp1, Ckap2, Pou4f1
